Gene list: AS-605240
Species: Homo sapiens
Database: Harmonizome dataset DeepCoverMOA Drug Mechanisms of Action
Link: https://pubchem.ncbi.nlm.nih.gov/compound/5289247
Set type: drug perturbation
Association: gene-small molecule associations by differential expression of gene following small molecule perturbation
Measurement: protein expression by mass spectrometry

High expression (100):
- ZNF555 (zinc finger protein 555)
- ARHGAP44 (Rho GTPase activating protein 44)
- PKM (pyruvate kinase M1/2)
- PDCD4 (programmed cell death 4)
- ACVR2A (activin A receptor type 2A)
- BAHD1 (bromo adjacent homology domain containing 1)
- NR4A2 (nuclear receptor subfamily 4 group A member 2)
- MEGF8 (multiple EGF like domains 8)
- CBX1 (chromobox 1)
- CDKN1C (cyclin dependent kinase inhibitor 1C)
- CLSTN3 (calsyntenin 3)
- PABIR2 (PABIR family member 2)
- PCSK9 (proprotein convertase subtilisin/kexin type 9)
- PITPNM2 (phosphatidylinositol transfer protein membrane associated 2)
- ZMYM6 (zinc finger MYM-type containing 6)
- IRS2 (insulin receptor substrate 2)
- KMT2B (lysine methyltransferase 2B)
- HSPA1L (heat shock protein family A (Hsp70) member 1 like)
- RTN2 (reticulon 2)
- GAB1 (GRB2 associated binding protein 1)
- H2BC18 (H2B clustered histone 18)
- WEE1 (WEE1 G2 checkpoint kinase)
- PTMS (parathymosin)
- RWDD2B (RWD domain containing 2B)
- VSNL1 (visinin like 1)
- APOBEC3B (apolipoprotein B mRNA editing enzyme catalytic subunit 3B)
- DUSP6 (dual specificity phosphatase 6)
- UNKL (unk like zinc finger)
- KRT222 (keratin 222)
- C2CD4C (C2 calcium dependent domain containing 4C)
- COQ8A (coenzyme Q8A)
- GUCD1 (guanylyl cyclase domain containing 1)
- SORBS1 (sorbin and SH3 domain containing 1)
- APOBEC3D (apolipoprotein B mRNA editing enzyme catalytic subunit 3D)
- HNRNPU (heterogeneous nuclear ribonucleoprotein U)
- RFX5 (regulatory factor X5)
- H2AZ1 (H2A.Z variant histone 1)
- TACSTD2 (tumor associated calcium signal transducer 2)
- ATP5IF1 (ATP synthase inhibitory factor subunit 1)
- MISP3 (MISP family member 3)
- GRB7 (growth factor receptor bound protein 7)
- TPM2 (tropomyosin 2)
- CEP85 (centrosomal protein 85)
- ITGB3BP (integrin subunit beta 3 binding protein)
- SCD (stearoyl-CoA desaturase)
- PWWP2B (PWWP domain containing 2B)
- ANKRD54 (ankyrin repeat domain 54)
- ABTB1 (ankyrin repeat and BTB domain containing 1)
- FADS1 (fatty acid desaturase 1)
- VPS37C (VPS37C subunit of ESCRT-I)
- XRCC2 (X-ray repair cross complementing 2)
- CYP1A1 (cytochrome P450 family 1 subfamily A member 1)
- IGFBP3 (insulin like growth factor binding protein 3)
- IMPA2 (inositol monophosphatase 2)
- GAPDH (glyceraldehyde-3-phosphate dehydrogenase)
- NQO1 (NAD(P)H quinone dehydrogenase 1)
- TMEM62 (transmembrane protein 62)
- CYBRD1 (cytochrome b reductase 1)
- ZNF286B (zinc finger protein 286B (pseudogene))
- CFAP410 (cilia and flagella associated protein 410)
- ZNF428 (zinc finger protein 428)
- TPPP (tubulin polymerization promoting protein)
- APBB1 (amyloid beta precursor protein binding family B member 1)
- MT2A (metallothionein 2A)
- CYP4F22 (cytochrome P450 family 4 subfamily F member 22)
- ZDHHC18 (zDHHC palmitoyltransferase 18)
- LTBP1 (latent transforming growth factor beta binding protein 1)
- DSCAML1 (DS cell adhesion molecule like 1)
- PGGHG (protein-glucosylgalactosylhydroxylysine glucosidase)
- KTI12 (KTI12 chromatin associated homolog)
- NLGN2 (neuroligin 2)
- RAB24 (RAB24, member RAS oncogene family)
- GCLC (glutamate-cysteine ligase catalytic subunit)
- ACTR1B (actin related protein 1B)
- TCEA2 (transcription elongation factor A2)
- HMGCR (3-hydroxy-3-methylglutaryl-CoA reductase)
- PFN1 (profilin 1)
- SCNN1A (sodium channel epithelial 1 subunit alpha)
- HNRNPA3 (heterogeneous nuclear ribonucleoprotein A3)
- SMARCC2 (SWI/SNF related BAF chromatin remodeling complex subunit C2)
- XTBD1 (XRN2 binding domain containing 1)
- PTMA (prothymosin alpha)
- DHRS2 (dehydrogenase/reductase 2)
- NUCKS1 (nuclear casein kinase and cyclin dependent kinase substrate 1)
- RETREG2 (reticulophagy regulator family member 2)
- ZWINT (ZW10 interacting kinetochore protein)
- UBE2E2 (ubiquitin conjugating enzyme E2 E2)
- CLDN3 (claudin 3)
- ZGRF1 (zinc finger GRF-type containing 1)
- CYP24A1 (cytochrome P450 family 24 subfamily A member 1)
- TPM4 (tropomyosin 4)
- FAM32A (family with sequence similarity 32 member A)
- MIER2 (MIER family member 2)
- EMB (embigin)
- FABP5 (fatty acid binding protein 5)
- COA5 (cytochrome c oxidase assembly factor 5)
- SPTBN4 (spectrin beta, non-erythrocytic 4)
- SPTA1 (spectrin alpha, erythrocytic 1)
- MYL3 (myosin light chain 3)
- EXPH5 (exophilin 5)

Low expression (100):
- GREB1 (growth regulating estrogen receptor binding 1)
- ANKEF1 (ankyrin repeat and EF-hand domain containing 1)
- NTN1 (netrin 1)
- NECAB3 (N-terminal EF-hand calcium binding protein 3)
- TTC9 (tetratricopeptide repeat domain 9)
- LRRC58 (leucine rich repeat containing 58)
- NDFIP1 (Nedd4 family interacting protein 1)
- MAP3K11 (mitogen-activated protein kinase kinase kinase 11)
- TRIB3 (tribbles pseudokinase 3)
- ZNF195 (zinc finger protein 195)
- SEL1L3 (SEL1L family member 3)
- SLC38A12 (solute carrier family 38 member 12)
- RBPJL (recombination signal binding protein for immunoglobulin kappa J region like)
- DNAH6 (dynein axonemal heavy chain 6)
- SPATA7 (spermatogenesis associated 7)
- ZC3HAV1 (zinc finger CCCH-type containing, antiviral 1)
- KIAA1958 (KIAA1958)
- ZNF480 (zinc finger protein 480)
- KLHL29 (kelch like family member 29)
- PMS2 (PMS1 homolog 2, mismatch repair system component)
- PIGH (phosphatidylinositol glycan anchor biosynthesis class H)
- IFRD1 (interferon related developmental regulator 1)
- SIAH2 (siah E3 ubiquitin protein ligase 2)
- TNS4 (tensin 4)
- SERPINB8 (serpin family B member 8)
- CTNND2 (catenin delta 2)
- PRSS8 (serine protease 8)
- JUN (Jun proto-oncogene, AP-1 transcription factor subunit)
- TRAF3IP2 (TRAF3 interacting protein 2)
- F3 (coagulation factor III, tissue factor)
- AEN (apoptosis enhancing nuclease)
- DNAH9 (dynein axonemal heavy chain 9)
- VDR (vitamin D receptor)
- LRFN3 (leucine rich repeat and fibronectin type III domain containing 3)
- TMEM231 (transmembrane protein 231)
- CPEB4 (cytoplasmic polyadenylation element binding protein 4)
- GPAT3 (glycerol-3-phosphate acyltransferase 3)
- FOXO3 (forkhead box O3)
- SLC41A1 (solute carrier family 41 member 1)
- CPA4 (carboxypeptidase A4)
- STC2 (stanniocalcin 2)
- UPP1 (uridine phosphorylase 1)
- KIAA0586 (KIAA0586)
- CR2 (complement C3d receptor 2)
- USP48 (ubiquitin specific peptidase 48)
- BAIAP2 (BAR/IMD domain containing adaptor protein 2)
- MAP1LC3B2 (microtubule associated protein 1 light chain 3 beta 2)
- PPP3CC (protein phosphatase 3 catalytic subunit gamma)
- FOXO1 (forkhead box O1)
- PIP5K1C (phosphatidylinositol-4-phosphate 5-kinase type 1 gamma)
- LRRFIP1 (LRR binding FLII interacting protein 1)
- ALOXE3 (arachidonate epidermal lipoxygenase 3)
- IFFO1 (intermediate filament family orphan 1)
- ABHD17C (abhydrolase domain containing 17C, depalmitoylase)
- ST6GALNAC4 (ST6 N-acetylgalactosaminide alpha-2,6-sialyltransferase 4)
- BAIAP2L1 (BAR/IMD domain containing adaptor protein 2 like 1)
- TGFBR3 (transforming growth factor beta receptor 3)
- ABHD5 (abhydrolase domain containing 5, lysophosphatidic acid acyltransferase)
- FRS2 (fibroblast growth factor receptor substrate 2)
- RHOD (ras homolog family member D)
- PXDN (peroxidasin)
- ZDHHC8 (zDHHC palmitoyltransferase 8)
- EVI5L (ecotropic viral integration site 5 like)
- COP1 (COP1 E3 ubiquitin ligase)
- ZNF77 (zinc finger protein 77)
- APOBEC3G (apolipoprotein B mRNA editing enzyme catalytic subunit 3G)
- GRAMD2B (GRAM domain containing 2B)
- LPIN3 (lipin 3)
- ANAPC11 (anaphase promoting complex subunit 11)
- PABPC1 (poly(A) binding protein cytoplasmic 1)
- LAMC2 (laminin subunit gamma 2)
- PHLDA2 (pleckstrin homology like domain family A member 2)
- SGMS1 (sphingomyelin synthase 1)
- SLC39A8 (solute carrier family 39 member 8)
- RUFY2 (RUN and FYVE domain containing 2)
- CDCA4 (cell division cycle associated 4)
- ZNF100 (zinc finger protein 100)
- TNFRSF10A (TNF receptor superfamily member 10a)
- CALCOCO2 (calcium binding and coiled-coil domain 2)
- SELENOK (selenoprotein K)
- MLPH (melanophilin)
- AREG (amphiregulin)
- GAREM1 (GRB2 associated regulator of MAPK1 subtype 1)
- SUCO (SUN domain containing ossification factor)
- PCNX3 (pecanex 3)
- EFNB2 (ephrin B2)
- P4HA2 (prolyl 4-hydroxylase subunit alpha 2)
- CDS1 (CDP-diacylglycerol synthase 1)
- NOS1AP (nitric oxide synthase 1 adaptor protein)
- TDG (thymine DNA glycosylase)
- POMP (proteasome maturation protein)
- NKIRAS1 (NFKB inhibitor interacting Ras like 1)
- LRP10 (LDL receptor related protein 10)
- CA8 (carbonic anhydrase 8 (inactive))
- SEMA7A (semaphorin 7A (JohnMiltonHagen blood group))
- SPIN4 (spindlin family member 4)
- TOR1AIP2 (torsin 1A interacting protein 2)
- C6orf132 (chromosome 6 open reading frame 132)
- CEP104 (centrosomal protein 104)
- ASNS (asparagine synthetase (glutamine-hydrolyzing))
